CPD001 PC3 24H-geldanamycin-10.0
Homo sapiens, Enrichr library LINCS L1000 Chem Pert

Set type: genes differentially expressed after treatment with a drug or compound
Resource: https://clue.io/

Up-regulated or higher (96):
ABCE1, ABHD2, ADD3, AKT3, ANG, AP3S2, APOC4, APPBP2, ARHGAP19, ARHGAP22, ARHGAP25, ARID4B, ASGR2, ASH1L, ASMT, ASPHD1, ASPN, ATIC, ATP2A3, ATP6V0E1, AURKB, BCL2, BLNK, BLOC1S1, BMP7,
BRCA2, BRD4, BTF3P11, C6orf62, CAMK2B, CAPRIN1, CASP6, CDC5L, CDH4, CDK6, CEP135, CEP83, CHD3, COCH, COL19A1, COMMD4, COPB1, COPS8, COPZ1, CRELD2, CTDSP2, CYP51A1, DBP, DNAJB4, DST,
EYA2, FHL2, FPGS, FZR1, GAPDH, GBE1, GGCX, HBS1L, HCG4, HCG4B, HERC4, HESX1, IGHM, KCNK5, KCNS3, KDSR, KLF9, LSM14A, MAGOHB, MAPRE3, MARS1, MELK, NPRL3, PHGDH, PKP3,
PLEKHM1, PPIL2, RAB27A, RASGRF1, RBPMS, RETREG2, REX1BD, RPA2, SERPINA6, TM4SF1, TSPAN6, UBE2L6, ZC2HC1C, ZNF787, ZNF79, ZNHIT3, ZNHIT6, ZNRF4, ZP2, ZRSR2, ZSCAN12

Down-regulated or lower (69):
- ATN1 (atrophin 1)
- DNASE1L1 (deoxyribonuclease 1 like 1)
- IPO7 (importin 7)
- NQO1 (NAD(P)H quinone dehydrogenase 1)
- KIAA0753 (KIAA0753)
- HTR5A (5-hydroxytryptamine receptor 5A)
- ART3 (ADP-ribosyltransferase 3 (inactive))
- EPS8L2 (EPS8 signaling adaptor L2)
- DDX31 (DEAD-box helicase 31)
- CAPN9 (calpain 9)
- BEX4 (brain expressed X-linked 4)
- ZXDB (zinc finger X-linked duplicated B)
- PSMG1 (proteasome assembly chaperone 1)
- BTG2 (BTG anti-proliferation factor 2)
- UBE3C (ubiquitin protein ligase E3C)
- NRF1 (nuclear respiratory factor 1)
- GINS3 (GINS complex subunit 3)
- ITPR1 (inositol 1,4,5-trisphosphate receptor type 1)
- ASAP2 (ArfGAP with SH3 domain, ankyrin repeat and PH domain 2)
- TANK (TRAF family member associated NFKB activator)
- AKR1C1 (aldo-keto reductase family 1 member C1)
- HNRNPH3 (heterogeneous nuclear ribonucleoprotein H3)
- PCMT1 (protein-L-isoaspartate (D-aspartate) O-methyltransferase)
- CXCR5 (C-X-C motif chemokine receptor 5)
- GAS2L1 (growth arrest specific 2 like 1)
- TRAM2 (translocation associated membrane protein 2)
- LDLRAP1 (low density lipoprotein receptor adaptor protein 1)
- CSPG5 (chondroitin sulfate proteoglycan 5)
- KIF18B (kinesin family member 18B)
- NT5DC2 (5'-nucleotidase domain containing 2)
- PTPRC (protein tyrosine phosphatase receptor type C)
- SLC25A5 (solute carrier family 25 member 5)
- ANKRA2 (ankyrin repeat family A member 2)
- CPA2 (carboxypeptidase A2)
- HEBP1 (heme binding protein 1)
- ATP6V1D (ATPase H+ transporting V1 subunit D)
- HUNK (hormonally up-regulated Neu-associated kinase)
- KIAA0509
- NUBP2 (NUBP iron-sulfur cluster assembly factor 2, cytosolic)
- CDC40 (cell division cycle 40)
- DTX2 (deltex E3 ubiquitin ligase 2)
- CHRNA3 (cholinergic receptor nicotinic alpha 3 subunit)
- EPHB2 (EPH receptor B2)
- NPAS2 (neuronal PAS domain protein 2)
- ADAR (adenosine deaminase RNA specific)
- BBIP1 (BBSome interacting protein 1)
- C10orf95 (chromosome 10 open reading frame 95)
- TJP1 (tight junction protein 1)
- SMC4 (structural maintenance of chromosomes 4)
- HAVCR1 (hepatitis A virus cellular receptor 1)
- PURA (purine rich element binding protein A)
- HUS1 (HUS1 checkpoint clamp component)
- IKBKE (inhibitor of nuclear factor kappa B kinase subunit epsilon)
- HSPG2 (heparan sulfate proteoglycan 2)
- ALDH3A2 (aldehyde dehydrogenase 3 family member A2)
- CARMIL1 (capping protein regulator and myosin 1 linker 1)
- DKC1 (dyskerin pseudouridine synthase 1)
- ATF1 (activating transcription factor 1)
- STMN1 (stathmin 1)
- LDHC (lactate dehydrogenase C)
- CIB2 (calcium and integrin binding family member 2)
- DOCK6 (dedicator of cytokinesis 6)
- FASTKD5 (FASTK mitochondrial RNA regulator 5)
- NALF2 (NALCN channel auxiliary factor 2)
- NR1H2 (nuclear receptor subfamily 1 group H member 2)
- RBPMS (RNA binding protein, mRNA processing factor)
- ITGA2B (integrin subunit alpha 2b)
- GJB3 (gap junction protein beta 3)
- COX7C (cytochrome c oxidase subunit 7C)
